Organism: Homo sapiens
Source: BioGRID ORCS
Library: Brunello (human) (CRISPRn, knockout, Cas9)
Format: Pool, positive and negative selection
Genes scored: 19363
Analysis: MaGeCK
Hit criterion: Score.1 (CRISPR Score (CS)) < -0.5 AND Score.2 (Log10 (p-value)) > 1.3 OR Score.1 (CRISPR Score (CS)) > 0.5 AND Score.2 (Log10 (p-value)) > 1.3
Study: Vichas A (2021), PMID 34373451

Hits (1454):
XPO1, SNRPF, SNRPG, CRNKL1, SMU1, DPH3, ADSL, RPL10, EEF1A1, LTO1, PDCD11, MARS1, RPS19, U2AF1, BIRC5, TOP2A, PCID2, ALG2, CDK1, COX17, RPS24, DHX9, RAD51, PAICS, RPS27,
UTP15, TRPM7, RPL8, POLR2L, HSPE1, SDHB, RPS13, RFC3, NUP85, PSMA6, SOD1, RRM1, PAK1IP1, HMGCS1, PGS1, ELL, RPS15, GFPT1, EIF2S3, UXT, TUFM, CCT4, ATP2A2, CAD, EIF4A1,
SPC24, CCT5, RBM8A, VCP, KIF11, RPL18, POLR2J, NOP56, PRPF8, WDR75, PPP4C, LYRM4, SRSF1, PSMA7, HARS1, RPL27, RBM22, RPL18A, NLE1, RPLP1, PCNA, WDR74, ATP6V1D, RUVBL1, RPIA,
PWP2, RPS14, PPP6C, PSMA3, PHB2, HSPA5, CCT6A, RNGTT, NOL10, SKP1, SDHC, ECD, EFTUD2, PGD, RPS9, NUBP1, KARS1, RPS15A, POLR1A, ATP6V1B2, RPL3, RPA3, ATP6V1G1, KPNB1, HCFC1,
SNRPD3, SSU72, INTS1, PSMD14, RPL19, GNL3, LARS1, BUB3, POLR3A, SRP54, RBX1, BUD31, SRSF7, DDX21, ACTB, MFAP1, ELP3, MTREX, RSL24D1, PSMC1, SNRPA1, IARS1, LSM7, DTL, POLR1B,
TSLIG1, RAN, GART, DDX18, TRAPPC3, GINS2, LSM6, CDK7, FBL, PSMB4, POLD1, COX15, CPSF3, RPS20, EIF4A3, BCS1L, SFPQ, LSM2, CHAF1B, ARMC7, MAK16, U2AF2, CDK9, CSE1L, HSPD1,
RPL28, DAD1, PRC1, EIF6, ETF1, AQR, RRN3, MTBP, RPN2, PRPF38B, AIRIM, TIMELESS, ATP6V0C, PFDN5, RPL27A, RPS26, XRN2, POLD2, DNA2, PRORP, UQCRFS1, FIP1L1, DDX10, POLR2K, RPL17-C18orf32,
RPL13A, RPLP2, PSMA5, MIS18A, RPL15, DNM2, PAFAH1B1, UBA1, CCT2, STRAP, RPS11, FNTA, CDC20, TBL3, CCDC28A-AS1, NUTF2, SETD1A, POLR3C, RPS4X, CMTR1, NOSIP, NHP2, NOP58, PPAN, MED14,
CIAO2B, NBPF15, CIAO3, DHFR, ZNHIT2, PRPF38A, SEC22B, SDAD1, UBA3, GTPBP4, ARL2, RPL26, USO1, SF3B4, TAF1B, MCM3, RPAP1, RPS17, NAMPT, EXOSC2, TRIAP1, NFS1, CRCP, PSMB2, AURKA,
EEF2, EIF1AD, UHRF1, UBL5, DNAJC9, PSMD4, EXOSC3, WDR12, CENATAC, DTYMK, UBE2I, MRPL4, NUP98, TUBB, ZPR1, CSNK1A1, UBA52, XPO5, HNRNPK, SS18L2, ATP6V0B, DHX15, RPL9, ANAPC11, SRP14,
CKAP5, XRCC5, RBM39, LRR1, RPL7, RCL1, ORC4, RACK1, NXF1, TTC27, HAUS8, INTS10, NUDT21, CEBPZ, IMP3, RPL36, PSMA4, RPL30, KIF23, TOPBP1, RPS6, HINFP, INTS9, POLR1C, MYC,
YRDC, NAA20, GAPDH, POLR2J3, RPL34, ATP6AP1, LTV1, FDXR, RAE1, EIF3C, AFG3L2, TXN, RPL17, TBC1D3I, RPS2, DDX20, THOC1, SMC4, RPE, EIF3A, COA6, CDC7, PGM3, BANP, TBCD,
ENO1, TRAPPC1, CDC37, RPS10, ABCE1, PRPF40A, CNOT3, NUF2, PPIL2, FBXW11, LIAS, NUDC, CPSF2, SRSF2, MED11, POLR2D, CENPW, GEMIN6, SF3B5, TICRR, CAPZB, TRIM43, NEDD8, PSMG3, EAF1,
RPL6, FSAF1, RPSA, POLR3H, PHB1, EIF4G1, COPE, CDC45, MCM7, GTF2H3, SNRPD2, NAPA, RPL13, PGGT1B, TERF2, DCAF1, FUBP1, CCDC174, RPS28, RPLP0, ATP6V1E1, MRPL37, TTC7A, GARS1, GRPEL1,
PRPF19, GALNT13-AS1, TFRC, RCC1L, RPP30, NOC4L, SAMM50, SF3B1, TIMM9, PSMB7, CFAP298, YARS2, THG1L, PGAM1, COA7, HNRNPC, TAMM41, MBTPS2, EIF2B3, GFER, GTF2A2, ATP1A1, SRSF3, SUPT4H1, UTP4,
UBE2L3, TBCC, DDX23, INTS6, EPRS1, RANGAP1, PSMB3, DIS3, SAP18, NPLOC4, POLR1E, HNRNPL, GNB1L, RRS1, RPS25, VARS1, TBC1D3K, NOP53, TXNL4B, ELP2, EIF4E, TAF1C, UTP11, DYNLRB1, ATIC,
SYS1, DDX46, PSMB5, AFG2B, NDOR1, XAB2, ELOC, NELFCD, TAF6, BUB1B, CHMP4B, MRPL43, PTPMT1, CIAO1, RPL11, IPO13, ORC5, TINF2, TBC1D3D, IPO11, PSMD13, POLR2B, COPS2, SNRPD1, RPL37,
EIF3D, URI1, CHMP2A, ERCC2, RPL23A, WASHC1, SNRPC, CHURC1-FNTB, ALG11, PPP1R11, MVD, ERH, RAD9A, NPIPA1, PRMT5, DNLZ, PPIAL4E, SNAPC3, CCNB1, CCND1, CLNS1A, PRPF4, GPN2, EIF5, EIF1AX,
ARIH1, KAT5, PDPK1, POLE, VPS25, EIF2S2, QARS1, PNPT1, CYCS, DHX33, SF1, ICE2, SEPTIN7, ARF4, MDN1, DUT, MOCS3, RFC2, LONP1, ATP6AP2, HSPA9, CARS1, POLR2C, DDX49, SDHA,
CENPN, NUP88, PSMD7, ATP6V1A, IGBP1, SLC25A26, SKA2, PLRG1, NUBP2, DHDDS, NARS1, AHCY, UPF2, DCTN6, EPC2, THOC3, COG4, EARS2, UTP6, MRPS12, RPS18, DNAJC17, MRPL20, LSM8, BUD23,
RPL37A, UROD, NOP10, RUVBL2, LSM4, RPA2, ELOB, NUCLEOLIN, UGP2, NOL6, PPAT, H3-3A, SCD, DOHH, FARSA, PPP1R8, BRF2, PLK1, SBDS, HSCB, LSM11, RPS7, RPS27A, NHLRC2, WDR1,
RPS8, MTOR, RFT1, MAT2A, GTF2B, GTF3A, HAUS1, MRPL3, NAA10, USP37, VPS35, MED28, VMP1, H3C15, TRRAP, POLRMT, COX6B1, MED21, POLE2, DCAF15, TCP1, PDE11A, FH, DBR1, ATP6V0D1,
NSA2, DMAP1, POLR2A, LSM5, SUPT16H, RPL24, RPL12, MRPS14, PDRG1, VPS72, IARS2, PSTK, TBCE, CTR9, WDR18, PKM, UQCRC1, TIPIN, RPL23, SACM1L, DCTN5, HNRNPU, RABGGTB, LIPT2, CDC23,
DHX37, SUPT6H, BMS1, WDR77, MAX, CHAF1A, UBA2, GMPS, NIPBL, RBBP4, SBNO1, RPS10-NUDT3, PRELID3B, POP1, FPGS, TUT1, DCAF13, MEPCE, SF3B3, FDX2, EIF3I, EIF2S1, NAA15, POLR3K, PSMD3,
RPS21, CDC6, ALYREF, SCAP, ALDOA, KRAS, SEC61A1, NUP93, RPL31, UBE2F, ELAVL1, NOL9, PPCS, TRAPPC11, CCNH, PFDN1, RRP12, INTS7, CFAP20, PET117, DDX47, RGP1, TGIF1, RPS3A, PFDN2,
ARF6, RRP1, SMARCA4, SARS1, PREB, ANAPC2, PPCDC, NIP7, SMC1A, MMS22L, CGB5, DHX36, SRF, URM1, RPL10A, UTP23, INCENP, PRIM1, GMPPB, SMG1, TRMT112, POLR3B, PPP1CB, PSMD8, RPL39,
DNAJC11, GOLGA6L1, PSMC4, COPB2, COPS6, CGB1, EEFSEC, WDR82, SEC13, DHX38, DDX54, KRR1, CCT3, FTSJ3, AP2S1, AGAP9, ANAPC5, RRP9, HUWE1, RFC5, SMC2, PSMC6, RPL21, PSMD6, CENPM,
QRSL1, RPTOR, UQCRC2, RSL1D1, POLR2H, SRSF6, NUP155, CCDC141, RIC1, PFAS, DARS1, UXS1, RPF2, GFM1, RRM2, CFL1, SF3A3, POLR2I, DIMT1, TIMM10, UBTF, ANKRD49, NCAPG2, CAP1, GGPS1,
HEATR1, TBC1D3H, LRRC37A, PSMG1, COPA, ADAT2, NME6, USP39, ZCRB1, WDR70, PDCD7, PPP1R12A, SENP6, METTL3, PPRC1, PMPCB, PFDN6, CLTC, DONSON, UBA5, TFAM, RPL14, COPS5, MED8, UTP20,
SNRNP40, SPDYE2, MBTPS1, MED6, PABPN1, CHEK1, ESF1, CHMP6, STARD7, SASS6, FAU, INTS11, UBE2N, TOMM40, XRCC6, PARS2, VPS28, HAUS4, HSP90B1, TPT1, RTCB, PRIM2, MTHFD1, RNMT, PSMB1,
PPP1R7, RPL35A, GNL3L, HSD17B10, ARGLU1, TNPO3, SNAP23, PSMA2, ARFRP1, DHODH, SYMPK, EMC7, TEDC1, SMG5, ISG20L2, TPK1, GATB, CHORDC1, SPOUT1, TPX2, ATP6V1H, CMPK1, ITGB1, MCM6, RPL32,
POLR2G, PSMG2, COPS3, SURF6, GEMIN2, RHEB, UFM1, ALG1L2, NOC3L, ERCC3, MRPL39, LUC7L3, DDX27, CCT7, MAD2L1, RPA1, MRPL38, OXCT2, UQCRB, GOLGA6A, SNRNP200, RMP24, COX4I1, PPWD1, PHF5A,
SUMO2, DDX42, TUBA1B, KAT8, RAD50, DHX16, USB1, RPAP2, ISY1, ABCF1, NCAPD3, ISCA2, USP17L28, TARDBP, NELFB, NAE1, KRT18, RAD51C, MFN2, METTL14, WDR36, PSMD2, NSF, METAP1, NCBP1,
EXOSC5, MARS2, RAD51D, EIF3B, POLA2, PIK3R4, FCF1, TTC4, SF3B2, CLP1, TGS1, COA5, NOL12, KTI12, SRP19, NVL, AP2M1, TOE1, KIF18A, SLC33A1, MRPS34, ZC3H8, EXOSC4, RPAP3, MED7,
USP8, SPDL1, RRP15, ELP1, ISCA1, POLR2F, CARNMT1, PLA2G10, DYNC1I2, EIF3CL, MYBL2, GNL2, INTS8, PSMD1, EXOSC9, DPH5, SLU7, CDIPT, NPIPB6, LETM1, XRCC3, ISCU, GPN1, POLG2, PHAX,
MVK, DHX8, PPIAL4C, TAF2, AAMP, INTS14, SEM1, WDR55, PPA1, TNPO1, TANGO6, VPS18, RPS12, SMC6, TIMM29, HARS2, TUBGCP3, SLC7A5, ZNF207, TWNK, NUP160, GALE, AARS1, NUP54, NBPF20,
NBPF9, SMC3, NUP58, ADSS2, SAE1, ZCCHC14, YAE1, HSD17B12, PMPCA, GEMIN4, SMN1, RPS23, GPKOW, POP7, RPAIN, AURKB, MED4, NCAPG, PES1, CHCHD4, ZNF830, STAMBP, EXOSC1, NOC2L, ZNF626,
RNF20, WRAP53, RPP21, PSMB6, LAMTOR3, PI4KA, MED30, DDX59, UTP3, PRELID1, WDR3, PLK4, MED31, UBA6, CPSF4, POP5, POLR2E, SEC61G, SNAPC4, SPDYE2B, CPSF6, FOXD4L3, ABCB7, ERCC1, LIN9,
RBM19, ELAC2, ATP5F1A, RPS16, CENPL, MTG2, NACA, NSL1, URB1, NR2C2AP, WDR7, BRIX1, MRPS18A, PWP1, DKC1, LRRC37A3, TOMM22, PSMC2, SNRPE, MRTO4, DLD, METAP2, WDR83, HSPE1-MOB4, ISY1-RAB43,
NAA50, SSB, MRPS21, TFDP1, DICER1, PSMC5, SUPV3L1, ZNF143, SEH1L, EIF2B5, SLC7A1, TRMT5, RPP14, TEAD1, GET1, PGP, ZRSR2, RABGGTA, SNRNP27, CHD4, U2SURP, CENPK, IST1, EIF3E, DR1,
DDOST, RPRD1B, COPZ1, EP400, TBL1XR1, USPL1, TENT4B, TRAIP, SARS2, RFK, PELO, IMPDH2, WDR43, RPL35, EXOSC10, CUL3, PRMT1, PSMA1, SPATA31A3, HYPK, MYBBP1A, KCMF1, RPL5, PMF1-BGLAP, CDAN1,
CRLS1, AARS2, NOP2, DOLK, HIRA, TUBG1, ZNG1E, TOP3A, SNRNP35, METTL16, YARS1, ALG13, VPS16, UBR4, PELP1, VPS13D, TPI1, CTNNBL1, GTF3C3, TKT, TIMM44, SLC35B1, NPM1, MCM5, UPF1,
NEUROG3, DDX52, AATF, HGS, CTU1, ATP5PD, TRAPPC5, RTEL1, GTF2F1, DCPS, EWSR1, CDCA8, ACTR10, THAP1, MBNL1, ZNF581, DHPS, GINS3, AFG2A, LSG1, RPL38, PAX5, NADK, TBC1D3F, AMY1C,
ATP6V1C1, TRAPPC8, NAT10, CYB5A, ARPC4, NUP62, WEE1, SNRNP25, PPP2CA, VMA12, NIFK, NBPF14, EIF2B2, ATXN7L2, MCMBP, DPAGT1, SCAF1, COPB1, KDM8, RRP36, UBE2V1, WDR46, GABPB1, DLG5, USP7,
MCM4, VHL, DDX41, TAF10, ORC3, RPL4, RIOK2, YKT6, CTPS1, GPX4, TPRKB, RPS5, UQCR10, ELOF1, ATP5F1B, MRPL42, GINS4, PFN1, AMD1, JMJD6, ACACA, MRPS27, VMA22, RARS1, COPS4,
RTF2, ZCCHC9, DCTN4, UTP18, GPSM2, RARS2, ARCN1, CFAP70, GNPNAT1, MPHOSPH10, DYNC1H1, ZFX, PCBP2, OPA1, NOP16, SNUPN, AZIN1, DNAJC8, LIPT1, FXN, CHAC1, GTF2H2C, MOGAT1, GTF2F2, NSMCE3,
IRF2BP1, TUBGCP4, OGDH, NSMCE2, LENG8, GUK1, ARID5A, RPL7L1, CUL1, NPIPA2, MRPL10, TUBA1C, RNF40, NUP214, NMD3, VIRMA, TRUB2, PCBP1, ANKLE2, PPP1R15B, HAUS6, ZNG1B, ICMT, ALG1, FAM25G,
CAMK2G, THAP12, SUDS3, SEPHS2, INTS15, RBM17, RAC1, CSNK2B, POLR3D, RACGAP1, FARS2, SENP8, VPS29, SMARCD1, GSPT1, MCM2, HMGA1, PGK1, MTG1, GOLGA8K, OSBP, ANAPC1, MRPL40, MRPS25, INTS3,
PDCL, SPCS3, COX16, FNTB, PNPLA6, MRPL46, MED22, GET3, GMNN, GPS2, PDCD6IP, DNAJA3, MRPS5, YTHDC1, GTF3C5, SNF8, PSMD12, TIMM50, NUP133, KANSL3, GLRX5, AMY1A, RSRC2, UBAP2L, ATP5MF-PTCD1,
MRPL15, ZNF492, MACROH2A1, TBC1D3B, SLC25A19, DDA1, LSM10, SRBD1, MMS19, NAA38, TBCA, PDCD5, ACTR2, LAGE3, PSMD11, CT47A3, SRFBP1, OSGEP, COASY, VRK1, GINS1, INTS4, SNW1, CYFIP1, SLC25A3,
TOMM20, AMY1B, H3C14, DPH6, NSMCE4A, OR4F21, INTS5, PRPF31, RUMY3, PAXBP1, EMC1, RRP7A, DARS2, CCDC140, TP53TG3C, TARS2, DDB1, EHD1, MCRS1, TP53RK, POLR3E, ITGA3, CCNA2, OSTC, NDUFA13,
VPS37A, CUL2, SRP9, MRPS2, SSBP1, TSR2, RNPC3, POLD3, ALAS1, NOPCHAP1, NRBP1, ARPC3, NKTR, FAM157B, GTF2H1, TSEN15, PIKFYVE, DNMT1, COG3, EIF4G2, MRPL51, CAPRIN1, CCDC59, NBPF11, CDC73,
NOB1, ILF2, SDE2, ATP5MC3, PISD, SFSWAP, RPEL1, TBC1D3C, CFLAR, GOSR2, SDHAF2, CGB8, SMNDC1, GTF2H4, AK6, TPR, EIF3G, BAP1, SF3A1, DHX35, BRF1, STX18, CTU2, MIPEP, ERAL1,
HAUS3, CDC42, TAF1A, SMARCA5, LRPPRC, LARS2, DDX55, PSMC3, TMA16, TMEM178A, TECR, AGAP5, USP17L29, OXSM, VARS2, AHCTF1, TONSL, CDK12, GEMIN8, NMT1, ACTR3, ARPC2, ARL17A, NFYC, DPH2,
ORC1, ARMC5, CHMP3, TRAPPC4, TMED10, ELP6, WBP4, DDX51, CNOT2, PUF60, STMN3, TAF6L, SPATA20, PTP4A2, CHD1, TADA1, RBM12, RTF1, CACTIN, TTI2, WTAP, ZNF99, WDR25, UFC1, C2orf15,
GOLGA8N, SLC38A7, KNL1, MRPL12, BANF1, MED26, MRPS9, SMN2, MRPL17, G6PD, RXRA, NLRP12, AGAP11, VPS53, ADAMTS10, FOXN1, CDC16, ATXN10, SLC1A5, GTF2H2, PET100, FNBP4, DCAF7, HSPA8, DDX5,
TACC3, RAD1, IPO7, ESPL1, EXOSC8, DPY30, LUC7L2, RSPH6A, EIF3L, PPIAL4G, KIF14, MOB4, ZMAT5, TAF1, EIF4B, CDC27, RPS29, TAF3, PYROXD1, KLK14, XPR1, SART3, MATR3, IPO9, KRTAP9-4,
PDS5A, IL27RA, SNAPC1, EXOC3L2, CHERP, IMMT, TMEM41B, MED18, TTC14, GFM2, FBXO11, SHQ1, ATP6V1F, BCLAF1, LRRC18, CD300LG, ATP5F1D, PGBD3, KRTAP2-2, SLC17A7, RNH1, RFC4, PTPN23, GPX8, CYP1B1,
NPPC, KRTAP17-1, IFNA5, PTEN

Screen: Increased/decreased sensitivity to drug in an KRASG12V mutant background in PC-9, Mutation: KRAS (ETG3845) G12V| erlotinib 40.0 nM
Genes with a significant negative CRISPR score confer decreased growth in the presence of erlotinib in a KRAS mutant background upon KO , genes with a positive CRISPR score confer increased growth in the presence of erlotinib in a KRAS mutant background upon KO
Cells: PC-9 (Lung Adenocarcinoma Cell Line)
Setup: Drug Exposure, 12 Doublings, Mutation: KRAS (ETG3845) G12V| erlotinib 40.0 nM
Phenotype: response to chemicals
